Gene list: Optimal impact crispr using target, PMC6526155 (Table1)
Species: Homo sapiens
Database: Enrichr library Table Mining of CRISPR Studies
Study: PMC6526155
Set type: hits from tables of published CRISPR screens

Genes (19):
- LAMB1 (laminin subunit beta 1)
- STAT3 (signal transducer and activator of transcription 3)
- IL10 (interleukin 10)
- CCR6 (C-C motif chemokine receptor 6)
- MST1 (macrophage stimulating 1)
- ATG5 (autophagy related 5)
- LRRK2 (leucine rich repeat kinase 2)
- FUT2 (fucosyltransferase 2 (H blood group))
- ATG16L1 (autophagy related 16 like 1)
- GNA12 (G protein subunit alpha 12)
- HNF4A (hepatocyte nuclear factor 4 alpha)
- IRGM (immunity related GTPase M)
- GATM (glycine amidinotransferase)
- TNFSF15 (TNF superfamily member 15)
- ECM1 (extracellular matrix protein 1)
- IL12B (interleukin 12B)
- IL2RA (interleukin 2 receptor subunit alpha)
- IL23R (interleukin 23 receptor)
- CDH1 (cadherin 1)
